Rna-Binding Rbm47 Suppresses Metastatic GSE53779 1
Homo sapiens, Enrichr library RNAseq Automatic GEO Signatures Human

Study: GSE53779
Set type: genes differentially expressed between conditions of a GEO RNA-seq study

Up-regulated or higher (250):
ABCB9, ABI2, AC083899.3, AC093838.4, ACTR3, ACVR2A, ADORA2B, AFF2, AIM2, ALDH1L2, AP2A2, APBA1, APBB1, APBB2, APOBEC3G, ARHGAP10, ARL5A, ARRB2, ASF1A, B4GAT1, BATF3, BCL11A, BTBD10, C11orf58, C1QTNF2,
C6orf132, C8orf82, CAMK1, CARS2, CASP8, CCNB3, CCND2, CCNG1, CCNT2, CDC16, CEP85L, CLCN5, CLK1, CLMN, COBLL1, COCH, CSRP2, CTNNA2, CWC22, CXCR4, CYFIP2, CYP2R1, DDX55P1, DENND3, DEPDC7,
DLG3, DOCK3, DYNC1I2, ECI2, EDA, EIF4E3, ENPP2, EPB41L5, EPC2, EPHA10, EPHA4, ERCC3, FAM184A, FAM193A, FAM53A, FAM78B, FAT3, FBLN7, FBXL7, FBXO3, FERMT3, FGFBP3, FJX1, FMNL2, FOLH1,
FSTL1, G6PD, GABRA1, GABRB2, GABRG2, GASK1A, GFPT2, GJC2, GORASP2, GOT1, GPR155, GRB10, GRB14, GSDMD, GSPT2, HAS2, HLA-DQB1, HNRNPA3, HNRNPH1, HSF1, HSF2, HSPA12A, IDH2, IFI16, IFTAP,
IGSF1, ILK, INPP1, IQGAP2, ISYNA1, IWS1, JDP2, KANK1, KCNJ8, KCNK15, KCNS1, KDR, KIZ, KLHL23, KRABD1, KYAT3, LAYN, LOX, LOXL4, LRIF1, LRRN4, MAGED4, MAGED4B, MAN1C1, MARCKSL1,
MAT1A, MED28, MERTK, METAP1D, MMP1, MMP16, MMP3, MRPS5, MRPS9, MSANTD3-TMEFF1, MTA3, MTSS1, MUSK, NAP1L2, NAP1L4, NCK2, NDRG2, NEXMIF, NFE2L2, NFYB, NIF3L1, NKX2-5, NMNAT3, NMT2, NSMCE2,
NT5DC3, OCLN, ORC4, OSGEPL1, PAIP2B, PARVA, PCBP4, PCDHB9, PCGF3, PGBD5, PIP5K1B, PLAC8, PLAT, PLCB1, PLEKHA3, PLPP2, PTCHD1, PTPN4, PUF60, RAB28, RARG, RBPJ, RETREG1, RHOG, RIC8A,
RNF43, RNPEPL1, RP11-136C24.3, RP11-701H24.9, RPE, RPS10-NUDT3, RPS3AP5, RUFY1, SAAL1, SALL2, SBF2, SERGEF, SH3BP2, SHISA3, SHROOM4, SIMC1, SLC25A12, SLCO4A1, SMIM10L2B, SMPD4, SMYD3, SNAP25, SNRPN, SOX12, SP100,
SPRY1, STEAP3, STK17A, STK17B, SVIP, SYK, SYTL3, TARS3, TBC1D1, TFAP2C, TGFB1I1, TGFBRAP1, THRB, TMEM108, TMEM185B, TMEM47, TMEM87B, TRIM21, TRIM69, TRNT1, TSLIG2, TSN, TSSC4, TTL, TUB,
TUBB4A, TYW2, USP2, USP44, VAT1L, VMA22, VOPP1, VWCE, WASHC5, WDFY1, WNT9A, ZBTB18, ZDHHC13, ZDHHC15, ZEB2, ZFYVE28, ZNF37BP, ZNF408, ZNF542P, ZNF669, ZNF672, ZNF692, ZNF723, ZNF771, ZNF788P

Down-regulated or lower (250):
AAGAB, ABCB8, ABCF2, ABHD2, ACTR3B, ACTR3C, ADAMTS7, ADAT1, ADGRL3, ADPGK, AGAP3, AIF1L, AKR1C1, ALDH1A3, ANKRD12, ANXA8L1, ARHGEF10L, ARHGEF16, ARRDC2, ASAH1, ASB13, ASIC1, ASIC3, ATP13A1, ATP2C2,
BBS2, BIK, BMP1, BST2, BX004987.1, C2orf81, C5orf15, C5orf63, CAMSAP3, CATSPERT, CCDC191, CCDC25, CCL28, CD40, CD55, CDA, CDH12, CES2, CGB7, CGB8, CHKA, CHMP1A, CHRNA5, CIAPIN1, CLCF1,
CLN6, CMTM4, COL4A1, COL6A3, COL7A1, COPZ2, CPSF3, CPT1C, CREG1, CYB561, CYB561D1, CYP11A1, CYP2S1, DDX49, DDX60L, DELE1, DET1, DHRS11, DIO2, DNAH5, DPH2, DPP3, DTX3, DUS2, E2F6,
EIPR1, ELL2, ELMO1, EMILIN2, EPHB2, FAM167A, FBN1, FBXO4, FIBCD1, FMN2, FOLR1, FRG1CP, G6PC3, GATA2, GGT2P, GGT4P, GHDC, GLYCTK, GOLGA2P5, GOLGA8B, GPC6, GPX3, GREB1, GSTM4, HARS2,
HDDC3, HECW1, HES1, HHIP, HNF4G, HTR1F, IL1RAP, INAVA, INHBB, INTS10, IPPK, IQCE, IQCH, IREB2, KBTBD11, KCNAB3, KIF7, KLF10, KLF11, LAMA1, LAPTM5, LLGL2, LMTK1, LPAR5, MAP9,
MAPK13, MC1R, METTL25B, MPI, MTMR7, MXRA8, NAE1, NDRG4, NINJ2, NLRP2, NOM1, NPHP4, NPM2, NPTN, NR2C2AP, NTSR1, NUB1, P2RY1, P3H4, PAIP1, PAN2, PCYOX1L, PDIA6, PEX11A, PHF7,
PIBF1, PICK1, PIERCE1, PIEZO2, PILRB, PITPNA, PLOD1, PLTP, PNPLA4, POLR2C, POLR3D, PON3, PORCN, PPCDC, PRDM9, PRKCD, PROSER2, PRSS23, PTBP3, PTGS1, PTK2B, PXDN, PYCR1, QNG1, RAB31,
RAB36, RALBP1, RAP1GAP2, RARRES2, RGL3, RHEB, RNASEH1, RNF32, RNMT, RP11-23J9.7, RP11-366M4.11, RP11-506K19.1, RPS6KL1, SARDH, SECISBP2, SENP8, SH2D3A, SH2D4A, SHMT1, SHROOM3, SLC12A7, SLC35H1, SLC39A6, SLC4A2, SLC7A5,
SLC7A6, SLC7A6OS, SLCO3A1, SLCO4C1, SPANXB1, SPANXC, SPDEF, SPIRE1, SSH3, ST14, STX11, SYNPO, TAC4, TAGLN2, TCF7, TCTN1, TGFBI, TGIF2LX, TGM2, TINAGL1, TLE1, TMEM161A, TNFRSF10A, TNK1, TP73,
TPBG, TRIM61, TSC22D1, TSKU, TSPAN3, TSTD1, TSTD2, TTC7A, TXLNA, TXNDC15, UCN2, ULK4, USP14, VAMP8, VPS36, WDR55, WDR73, WNK4, XPC, ZBED10P, ZBTB7C, ZDHHC4, ZMYND12, ZNF114, ZNF717
